# BRD-K48383713

Organism: Homo sapiens
Source: Harmonizome dataset LINCS L1000 CMAP Chemical Perturbation Consensus Signatures
Set type: small molecule perturbation
Association: gene-small molecule associations by differential expression of gene following small molecule perturbation
Measurement: gene expression by L1000 assay

Increased expression (11):
- CD14 (CD14 molecule)
- NR2F6 (nuclear receptor subfamily 2 group F member 6)
- WASF3 (WASP family member 3)
- ARFIP2 (ARF interacting protein 2)
- SLC7A7 (solute carrier family 7 member 7)
- PRSS1 (serine protease 1)
- MTNR1A (melatonin receptor 1A)
- CYBB (cytochrome b-245 beta chain)
- CLTB (clathrin light chain B)
- LST1 (leukocyte specific transcript 1)
- CD86 (CD86 molecule)

Decreased expression (10):
RAB11FIP2 TOR1A EMX2 ACD KITLG PGRMC2 HIRA BAX SV2B VEGFD
